Gene list: nilutamide-5362
Species: Homo sapiens
Database: Harmonizome dataset CMAP Signatures of Differentially Expressed Genes for Small Molecules
Set type: small molecule perturbation
Association: gene-small molecule associations by differential expression of gene following small molecule perturbation
Measurement: gene expression by microarray

Increased expression (97):
AP1S1, AP2A2, AP2B1, AP2S1, ARC, ARHGAP35, ATF6B, BAZ2A, CCRL2, CEACAM6, CEP164, CHKB, CLOCK, CXCL13, DCBLD2, DGAT1, DHX35, DOK4, DST, EPHA1, EVI5, FKBP10, FRMD4A, GATA4, GGA3,
H2AC14, HCFC1, HPS1, HPS4, IFITM1, IL1RAPL2, ITGA3, KCNF1, KCNG1, KHSRP, KIF1C, LPP, LRRC23, MARK2, MDM4, MEAK7, MEG3, MTA1, MYL4, NUDT18, OAS2, ORAI2, PBX2, PCGF2, PDXK,
PGP, POLG, POLL, POLR2A, POLR3G, PPFIA3, PPP3R1, PPP6R2, PTPN22, PTPRA, RAB11FIP3, RAPGEF2, RBM5, RGS12, RIPOR1, RNF39, RPLP2, RPS6KA2, RUFY3, SEC23IP, SEMA3F, SF3A2, SH3BP2, SLC35E2A, SLC38A12,
SLC9A1, SMR3A, SNAP23, SNAPC4, SOX12, SOX4, SP100, SPSB1, SRRM2, STK11, SUPT6H, TAFAZZIN, TNFRSF8, WWP2, ZBTB22, ZC3H12A, ZC3H3, ZC3H7B, ZFP36L1, ZFP36L2, ZNF862, ZSWIM8

Decreased expression (99):
POLR2J2 ABHD3 PNRC1 DEK RAP1GAP2 DNAJA2 GDE1 C1orf56 CA2 PRDX3 NMD3 EIF2S3 PALS1 MGAT4A CDC37 BRIP1 GPN3 ZFYVE21 MXD3 UCHL5 PDCD10 SMPDL3B SGPP1 ZNF83 TTF2
ZNF721 SLC35A3 JMJD1C E2F8 ZNF611 AIDA MYL12A NMU RNF146 BMAL2 ZNF430 F8 NCAPG2 SUV39H2 NRBF2 TRMT2B DHRS7B MSRA RSL24D1 EXOC5 PIGK MFF LMBRD1 ZNF91 BBS7
SELENOT ERCC8 XRCC2 PARP4 FPGT HSPA4L SYTL2 SLC27A6 DNAJC24 PUS7L YIPF5 KRCC1 GTF2H3 RNFT1 GUSBP3 MRPL19 PTER TMEM230 CYB5R4 LACTB2 COMMD8 CRY1 MBTPS2 ATP8B1 MPHOSPH8
WHR1 MTMR6 GINS4 ABHD18 GATC TMEM38B ZNF652 ROBO1 FZD6 CCDC47 BAG2 PKD2 TMEM14B ZW10 DNAAF2 SUZ12P1 TGDS CLDND1 METTL25B CPOX IFT81 COCH UBA3 SLC35H1
